LJP007 A549 24H-NVP-BGT226-0.37
Homo sapiens, Enrichr library LINCS L1000 Chem Pert

Set type: genes differentially expressed after treatment with a drug or compound
Resource: https://clue.io/

Up-regulated or higher (30):
- STX1A (syntaxin 1A)
- SERPINB1 (serpin family B member 1)
- SNHG32 (small nucleolar RNA host gene 32)
- TNFAIP2 (TNF alpha induced protein 2)
- NR4A2 (nuclear receptor subfamily 4 group A member 2)
- LOC100272216
- KRT7 (keratin 7)
- MGLL (monoglyceride lipase)
- LETMD1 (LETM1 domain containing 1)
- FOXO4 (forkhead box O4)
- GALC (galactosylceramidase)
- OPTN (optineurin)
- RELB (RELB proto-oncogene, NF-kB subunit)
- GSN (gelsolin)
- SFXN3 (sideroflexin 3)
- IRS1 (insulin receptor substrate 1)
- ZFP36L2 (ZFP36 like 2 zinc finger CCCH-type)
- DUSP3 (dual specificity phosphatase 3)
- FOSB (FosB proto-oncogene, AP-1 transcription factor subunit)
- ABCC3 (ATP binding cassette subfamily C member 3)
- PLCB4 (phospholipase C beta 4)
- IKZF1 (IKAROS family zinc finger 1)
- VAT1 (vesicle amine transport 1)
- TGM2 (transglutaminase 2)
- F13A1 (coagulation factor XIII A chain)
- WASHC4 (WASH complex subunit 4)
- IGBP1 (immunoglobulin binding protein 1)
- NPIPA1 (nuclear pore complex interacting protein family member A1)
- CRIP1 (cysteine rich protein 1)
- P4HTM (prolyl 4-hydroxylase, transmembrane)

Down-regulated or lower (40):
- RFC2 (replication factor C subunit 2)
- EIF4EBP1 (eukaryotic translation initiation factor 4E binding protein 1)
- FABP7 (fatty acid binding protein 7)
- TFDP1 (transcription factor Dp-1)
- RFC3 (replication factor C subunit 3)
- MAD2L1 (mitotic arrest deficient 2 like 1)
- HBB (hemoglobin subunit beta)
- RGS4 (regulator of G protein signaling 4)
- GINS1 (GINS complex subunit 1)
- ASF1B (anti-silencing function 1B histone chaperone)
- CCNA2 (cyclin A2)
- KPNA2 (karyopherin subunit alpha 2)
- SNRNP25 (small nuclear ribonucleoprotein U11/U12 subunit 25)
- PBK (PDZ binding kinase)
- CEP55 (centrosomal protein 55)
- TK1 (thymidine kinase 1)
- HMGB2 (high mobility group box 2)
- BIRC5 (baculoviral IAP repeat containing 5)
- RAD54B (RAD54 homolog B)
- HEY1 (hes related family bHLH transcription factor with YRPW motif 1)
- SDC2 (syndecan 2)
- SHCBP1 (SHC binding and spindle associated 1)
- PLK1 (polo like kinase 1)
- CCND3 (cyclin D3)
- EMP2 (epithelial membrane protein 2)
- CDK1 (cyclin dependent kinase 1)
- TMEM97 (transmembrane protein 97)
- SUV39H1 (SUV39H1 histone lysine methyltransferase)
- COL3A1 (collagen type III alpha 1 chain)
- UBE2S (ubiquitin conjugating enzyme E2 S)
- CDC25A (cell division cycle 25A)
- KIF14 (kinesin family member 14)
- TRIP13 (thyroid hormone receptor interactor 13)
- SPARC (secreted protein acidic and cysteine rich)
- ADD3 (adducin 3)
- CDC20 (cell division cycle 20)
- DLGAP5 (DLG associated protein 5)
- ZWINT (ZW10 interacting kinetochore protein)
- PTTG1 (PTTG1 regulator of sister chromatid separation, securin)
- CSRP2 (cysteine and glycine rich protein 2)
